Silenced gene: SIRT6
Species: Homo sapiens
Database: CM4AI KOLF21J CRISPRi Gene Perturbation Atlas, Harmonizome

Up-regulated genes (239):
A1CF, ACP4, ACP7, ADH1B, AGBL4, AKTIP, ALDH1A3, ALDH1L1, AMBP, ANGPTL3, AOC3, ARHGAP36, ARMCX5-GPRASP2, ARMH2, ASB4, ATP1A4, B3GNT3, BLACAT1, BMX, BTG2, C19orf67, C2orf78, C5orf52, C7, CAGE1,
CATSPERT, CBLN2, CCDC190, CCDC198, CCDC83, CD5, CDKN2B, CDSN, CEACAM16, CES3, CFAP141, CFHR4, CGB2, CHAD, CHODL, CIBAR2, CILP, CIMAP1B, CLPP, CLUL1, CNTN4, CPLX3, CPNE5, CROCC2, CTRB1,
CTSH, CXCR2, DBF4, DDX39A, DGKH, DNAAF19, DNAH1, DNAJC13, DUS3L, EHBP1L1, ELAVL2, ERVFRD-1, ERVV-2, EXOC3L4, EXOSC4, FAM151A, FAM3D, FAM90A26, FANCM, FBXL22, FBXO40, FGF10, FGR, FIBIN, FMC1,
GBP3, GCGR, GCOM1, GFI1, GFY, GPR132, GPR83, H2BW1, H4C14, HCLS1, HNRNPA0, HNRNPA3, HP, HPGDS, IFI27, IFIH1, IGSF11, IL16, IL40, IL9R, ILKAP, ISX, KCNIP3, KCNJ9, KCTD4,
KLHL33, KRT15, KRT81, KRT86, LCN12, LENG9, LOC124905976, LONP2, LRFN4, LRRC25, LRRC43, LRRC71, LXN, MAP1LC3C, MBOAT4, MROH5, MS4A3, MYH13, MYPN, NAA11, NAB2, NAT10, NFIX, NHERF4, NPY2R,
NR4A3, NSG2, NTN5, NYX, OR3A3, OR52L1, OR5AU1, PAWR, PCDH12, PCDHA3, PCDHGA11, PCDHGB4, PDGFB, PEAR1, PELP1, PIWIL1, PLA2G1B, PLA2G2A, PLIN1, PLK1, PLK5, PNLIP, POTEJ, PRDM1, PRSS22,
PTPN20, QPCT, QSOX2, RESP18, RFPL3, RIPPLY2, RNF17, ROPN1L, RORC, RPL11, RPL18A, RPL37, RPL39, RPL41, RPS2, RRP8, RSAD1, RSPH10B2, RTEL1, RUMY3, RXRG, S100A14, SAP30, SCARF1, SEPTIN12,
SHOX2, SIK2, SLC15A5, SLC16A6, SLC22A11, SLC22A6, SLC23A1, SLC6A13, SMPD3, SNTN, SOAT2, SOD3, SPACA5, SPAM1, SPATA2L, SPHKAP, SPINT4, SPNS3, SPRN, SRD5A3, SRMS, SSBP4, SSU72, STAT2, TACR2,
TALDO1, TECRL, TEX101, TEX35, TEX53, TFEC, TGFBI, TMC3, TMEM132D, TMEM204, TMEM215, TMIGD2, TNFRSF6B, TNFSF10, TP63, TRIM7, TRIM73, TRPC5OS, TSPAN8, TSSK1B, TSSK4, TUBA1C, UBA52, UBE2V2, UBQLNL,
UBXN10, UNC93A, USH1G, UTP15, VASH2, VMA21, VPS36, VPS4B, WDR1, WFDC8, WNT2, YEATS4, ZNF556, ZSCAN2
